Organism: Homo sapiens
Source: Harmonizome dataset LINCS L1000 CMAP Signatures of Differentially Expressed Genes for Small Molecules
Set type: small molecule perturbation
Association: gene-small molecule associations by differential expression of gene following small molecule perturbation
Measurement: gene expression by L1000 assay

Increased expression (39):
- 1060P11.3
- AHNAK2 (AHNAK nucleoprotein 2)
- AKR1C2 (aldo-keto reductase family 1 member C2)
- AKR1C3 (aldo-keto reductase family 1 member C3)
- ASS1 (argininosuccinate synthase 1)
- ATP2B4 (ATPase plasma membrane Ca2+ transporting 4)
- BDH2 (3-hydroxybutyrate dehydrogenase 2)
- C14orf132 (chromosome 14 open reading frame 132)
- CBS (cystathionine beta-synthase)
- CCL5 (C-C motif chemokine ligand 5)
- CD99 (CD99 molecule (Xg blood group))
- CEBPA (CCAAT enhancer binding protein alpha)
- CLU (clusterin)
- DDX17 (DEAD-box helicase 17)
- DDX3Y (DEAD-box helicase 3 Y-linked)
- EIF1AY (eukaryotic translation initiation factor 1A Y-linked)
- EPHX1 (epoxide hydrolase 1)
- GPER1 (G protein-coupled estrogen receptor 1)
- HLTF (helicase like transcription factor)
- ID2 (inhibitor of DNA binding 2)
- IL17RB (interleukin 17 receptor B)
- KDM5D (lysine demethylase 5D)
- MUC1 (mucin 1, cell surface associated)
- NFIL3 (nuclear factor, interleukin 3 regulated)
- NUPR1 (nuclear protein 1, transcriptional regulator)
- PPIC (peptidylprolyl isomerase C)
- QPRT (quinolinate phosphoribosyltransferase)
- RAD51C (RAD51 paralog C)
- RXRA (retinoid X receptor alpha)
- SCD (stearoyl-CoA desaturase)
- SELENOP (selenoprotein P)
- SESN1 (sestrin 1)
- SFTPB (surfactant protein B)
- SLC1A3 (solute carrier family 1 member 3)
- SLC26A2 (solute carrier family 26 member 2)
- SLPI (secretory leukocyte peptidase inhibitor)
- SPINK1 (serine peptidase inhibitor Kazal type 1)
- TXNIP (thioredoxin interacting protein)
- ZIC1 (Zic family zinc finger 1)

Decreased expression (70):
TGFBR2, AKAP12, SPTBN1, TM4SF1, THBS1, FHL2, TOR1A, MAPKAPK3, HMGA1, XBP1, ICAM2, CXCL8, PLAT, IGL, XIST, SERPINE1, DUSP5, HLA-DQA1, AREG, CCN1, TACSTD2, EREG, PHLDA2, MARCKSL1, EPHA2,
RTN2, HBEGF, EIF5A, MAP2K3, CD9, FOSL1, SINHCAF, PPP1R15A, LMCD1, RCAN1, GLRX, MAFF, AZGP1, BACH2, TCL1A, ALDH1A3, COMP, PDLIM5, UPP1, CD200, KRT18, TOX3, CCN2, SOX4, KCNK3,
HES1, FHL1, INPP1, GALNT7, F2RL1, PHLDA1, PDLIM3, FGF13, TRIB1, MEF2C, ACTN1, GSN, IER3, HLA-DQB1, YRDC, DUSP6, CLDN4, ICAM1, CNN1, ETS2

Set: BRD-K12244279_-666_HEPG2_6.0_h_10.0_um
